# DAPK1

Organism: Homo sapiens
Source: Enrichr library LINCS L1000 CRISPR KO Consensus Sigs
Set type: genes differentially expressed after knockdown, knockout, mutation or overexpression of the named gene
Resource: https://maayanlab.cloud/sigcom-lincs/#/Download

Up-regulated or higher (241):
MSRB1, SLC25A6, BIN1, CHAC1, YBX3, RHOBTB3, PLXNB2, CHRNA1, CASQ2, FZD7, RNF128, ASS1, SLN, CSRP3, CAPNS1, LDB3, PDLIM5, ACTA2, TFRC, MAGEA6, IFI27, COMT, SCGB2A1, CAPN3, COPS7A,
VDAC1, IFI44L, RBM26, IER5, DUSP5, DMD, TBC1D4, DCN, ACTC1, MAEA, SCAF4, LGALS3BP, LMNA, ATF4, CYP26B1, OXTR, ME1, CLEC11A, NID1, CHGB, HMOX1, USP13, CXCL10, POPDC3, SLC75A1,
IGF2BP3, BSG, MYH3, APOBEC2, DST, ALOX5AP, MAFG, TNNI1, MYOZ2, AKR1B10, TNNT3, PON3, IL6R, PPP1R15A, OXA1L, MYL4, DUSP2, ETFB, ADM, JMJD6, SPRY4, MBNL2, AQP3, MAGEA12, IVNS1ABP,
TNNI2, HEATR1, TENT5A, SFN, FXR1, KLF6, PCNA, METTL17, TNNC2, ARF1, OLFML2A, ATP8B1, LRRC2, CKMT2, EREG, HACD1, GAS1, IKBKE, STMN2, LSP1, MYOZ1, PKM, FSCN1, IFIT1, GAS6,
KLHL41, HSPB7, TRAF1, PFN2, CAND2, SNRPB, HSD17B2, RTN2, ATP2A1, HLX, DMPK, SGCE, MUC5B, FKBP11, RNPS1, NPIPA1, TTN, TCTA, AKAP8L, AK1, MYL2, LY6E, INSM1, SELENOP, HPGD,
MVP, NCOR2, OAS1, ACTN2, UFM1, CREG1, SMPDL3A, ZEB2, PLAGL1, SETD5, DUSP10, CDC20, ADH1B, SMPX, GPI, LAD1, ZMYND8, UGT2B17, CASP7, GGA1, UBE2G2, COX7A1, TDO2, NAALAD2, SIK1,
RORA, ACTA1, TCF4, TPM3, MAB21L2, PLIN3, RFTN1, CD99, RABAC1, BEX3, DEPP1, MYL3, FABP7, PIGG, CRYAB, SORBS3, SPRED2, CKM, MYH2, FASN, MAPK6, PEG10, SLC2A3, MELK, ASPA,
ZBED2, NRN1, MYBPC2, ATF3, ISG15, DDX21, XAF1, PFKM, MTA1, SLC20A1, TNNT1, MSRB2, RYR1, RAB1A, SPATA20, NEFM, ENO3, MX1, GALNT14, CXCL13, PDLIM2, APOD, SAMD4A, TNNC1, SLC2A5,
MYBPC1, RRAD, KLK5, MAGEA3, DPP8, GADD45B, MBOAT7, CITED2, MYOT, ACTN4, HEPH, SNAI2, MYH8, GYS1, PITX2, ETHE1, RASGRP3, HSPB3, MB, EEF1A2, NVL, PLA2G4C, PGAM1, FGG, LGALS9,
TPM2, PCBD1, DTX4, GRAMD1B, ECM1, PDE4DIP, VAMP1, KLC1, ZMYM2, MAB21L1, MYL1, TUBA4A, PCOLCE, SPEN, LAT2, CTSG

Down-regulated or lower (244):
ABCC4, ADI1, ADIRF, AGR2, ALCAM, ANO1, ANOS1, ANPEP, ANXA3, APOLD1, AQP9, ARG2, ARHGEF3, ARNT2, ASRGL1, ATP6V0E2, AZGP1, B3GALNT1, BCR, BIRC2, BIRC3, BMP7, BPHL, CAB39, CAND1,
CAP2, CAVIN2, CD320, CD9, CD96, CDC42, CEP70, CETN2, CFB, CHRDL1, CHST2, CLGN, CMPK1, CNN1, COBLL1, COL1A2, COL9A2, COX7B, COXFA4, CPA3, CPB1, CPD, CPE, CRISPLD2, CRYM,
CSF2RB, CSGALNACT1, CTSB, CX3CL1, CYP1B1, DERL2, DHRS3, DNM3, DSCC1, DYNLT1, EEF1E1, EFNB2, EGFL6, EHF, EIF5A, ELK4, ENC1, EPCAM, EPN2, ERBB4, ERLIN2, ESR1, ESYT1, FAM107A, FAM162A,
FAM171A1, FBP1, FGF13, FGFR3, FOXA1, FRAT2, FZD5, FZD6, GALNT3, GALNT6, GIMAP6, GLIPR1, GLUD1, GLUL, GNG11, GNS, GOLM1, GPM6B, GPR17, GTF2H5, HAT1, HDAC4, HEY1, HEY2, HLA-DMB,
HS2ST1, HYOU1, ICAM2, ID1, ID4, IFRD2, IL27RA, ITGAE, KAT6B, KIF14, KLK2, KLK3, KRCC1, KRT18, LCN2, LGR5, LIPT1, LPAR6, LSM5, LXN, LYN, LYZ, MAFB, MAPK1, MCUB,
MECOM, METTL18, MGP, MICAL2, MLPH, MMP7, MRPL13, MRS2, MSLN, MSMB, MT1E, MT1F, MT1G, MT1M, MT1X, NACC2, NANS, NBL1, NCAM1, NDC80, NEBL, NEDD9, NKX3-1, NMU, NOTCH2,
NRGN, NTRK2, NTS, NUDT21, NUDT4, ODC1, OLFM4, OSBPL10, OSBPL8, PAGE4, PCP4, PDGFC, PIK3R1, PITPNC1, PKP4, PLAAT4, PLBD1, PNMA1, POGLUT2, PPBP, PRKACB, PRKAR2B, PRPF4, PRPF40A, PSMD14,
PSMF1, PTPRN2, PTX3, RASGRP1, RBP4, RCN2, REG3A, RESF1, RFC5, RGS10, RNF130, ROBO1, RPS6KA2, RTN1, RTN3, S100A8, S100P, SAXO6, SCARB2, SCUBE2, SCYL2, SERPINA3, SFRP4, SH3BP4, SLC25A14,
SLC39A8, SLC4A4, SNRPG, SNX10, SORD, SOX17, SOX9, SPARCL1, SPOCK1, ST6GAL1, STEAP1, STK39, TBC1D9, TCEAL4, TDP2, TFF1, TFPI, TGFA, TGFBR2, TGIF2, TMEM123, TMSB15A, TMT1A, TOR1A, TRPS1,
TSPAN1, TSPAN13, TSPYL5, TTC19, TWSG1, TXNDC9, TXNIP, UBR7, VAV3, VTCN1, VWF, WIPF1, WTAP, YAP1, ZFAND1, ZFP36L1, ZHX2, ZNF423, ZSCAN16
